# LJP009 A549 24H-JWE-035-10

Organism: Homo sapiens
Source: Enrichr library LINCS L1000 Chem Pert
Set type: genes differentially expressed after treatment with a drug or compound
Resource: https://clue.io/

Up-regulated or higher (31):
- ALDOC (aldolase, fructose-bisphosphate C)
- CCNG2 (cyclin G2)
- CFB (complement factor B)
- CREG1 (cellular repressor of E1A stimulated genes 1)
- CYP51A1 (cytochrome P450 family 51 subfamily A member 1)
- DHCR24 (24-dehydrocholesterol reductase)
- DHCR7 (7-dehydrocholesterol reductase)
- ELOVL6 (ELOVL fatty acid elongase 6)
- FAM117A (family with sequence similarity 117 member A)
- FDFT1 (farnesyl-diphosphate farnesyltransferase 1)
- FTH1 (ferritin heavy chain 1)
- FZD7 (frizzled class receptor 7)
- GAS1 (growth arrest specific 1)
- GRN (granulin precursor)
- H2BC21 (H2B clustered histone 21)
- HEPH (hephaestin)
- HMGCR (3-hydroxy-3-methylglutaryl-CoA reductase)
- INSIG1 (insulin induced gene 1)
- LAMP3 (lysosome associated membrane protein 3)
- LDLR (low density lipoprotein receptor)
- LSS (lanosterol synthase)
- MSMO1 (methylsterol monooxygenase 1)
- MYO6 (myosin VI)
- OSR2 (odd-skipped related transciption factor 2)
- RPS6KA2 (ribosomal protein S6 kinase A2)
- SCD (stearoyl-CoA desaturase)
- SQLE (squalene epoxidase)
- TM7SF2 (transmembrane 7 superfamily member 2)
- TPP1 (tripeptidyl peptidase 1)
- TRIB3 (tribbles pseudokinase 3)
- TRIM22 (tripartite motif containing 22)

Down-regulated or lower (25):
- ATF1 (activating transcription factor 1)
- AURKA (aurora kinase A)
- CCL2 (C-C motif chemokine ligand 2)
- CDH2 (cadherin 2)
- CENPA (centromere protein A)
- CXCL14 (C-X-C motif chemokine ligand 14)
- DKK1 (dickkopf Wnt signaling pathway inhibitor 1)
- FGB (fibrinogen beta chain)
- GINS1 (GINS complex subunit 1)
- GLS (glutaminase)
- HOPX (HOP homeobox)
- ID1 (inhibitor of DNA binding 1)
- IGFBP3 (insulin like growth factor binding protein 3)
- MAGEA3 (MAGE family member A3)
- PHLDA1 (pleckstrin homology like domain family A member 1)
- RPS11 (ribosomal protein S11)
- SERPINA1 (serpin family A member 1)
- SERPINE1 (serpin family E member 1)
- SNAP25 (synaptosome associated protein 25)
- SRSF3 (serine and arginine rich splicing factor 3)
- STRA13
- TM4SF1 (transmembrane 4 L six family member 1)
- TPM1 (tropomyosin 1)
- UBE2C (ubiquitin conjugating enzyme E2 C)
- VCAN (versican)
